Organism: Homo sapiens
Source: Enrichr library L1000 Kinase and GPCR Perturbations
Set type: genes differentially expressed after knockdown, knockout, mutation or overexpression of the named gene
Resource: https://clue.io/

Up-regulated or higher (300):
ACTR2 ADAM10 ADAMTS20 ADARB2 ALOX12B ANKHD1 ANO3 ANTXR1 AQP8 ARFIP2 ARHGEF4 ARMH3 ARNT ART3 ARVCF ASB9 ATP10A B9D2 BAMBI BAZ1B BPNT1 BRD3OS BRD4 BRF1 BRSK2
BTBD7 BTNL2 C11orf16 C1RL C22orf31 CALCOCO1 CASS4 CATR1 CBARP CCDC40 CDH22 CDK13 CDKN1A CDY1 CEBPG CFAP68 CHIA CHMP3 CHTOP CKB CLDN16 CLDN6 CLEC16A COQ8B CRISP1
CSNK1A1 CSPP1 CXXC1 CYRIB DDX17 DEF8 DEGS1 DMP1 DNAAF11 DNAH9 DNAJB12 DRC4 DRD2 DRD4 DUOX2 DUSP22 DUX4L8 EDDM3A EIF4H ELMO3 ELOVL5 ENTPD3 ENTPD4 ENTPD7 ESR2
FAM224A FBXL18 FBXL6 FBXW11 FKBP8 FLJ21369 FMNL1 FOXN3 G3BP1 GAL GALK2 GALNS GEMIN8 GHRH GIGYF2 GLO1 GLRB GNRH2 GPR39 GPR6 GRIK4 GRM3 GRM7 GSPT2 GSTCD
GTF3C2 GTF3C5 GUCY1A2 H1-1 HLCS HNRNPA3P1 HNRNPU HS6ST1 HTR1A HTR2C IER5 IMMT KANSL3 KATNBL1 KAZN KCNE1 KCNMB2 KCNQ2 KCTD7 KDELR1 KDM3A KIF13A KIF17 KIF1A KIR2DL4
KLF10 KLHL24 KLHL9 KMT2D KRT38 LARS2 LCMT2 LCN1 LDLR LEMD3 LINC00115 LINC00588 LOC440792 LOC57399 LOC646934 LPAR4 LRRC37A3 LSS LYPLA2P1 MAP2K7 MAP7D1 MARCO MAU2 MC1R MECP2
MED28 MELK MINDY2 MORC1 MTCL2 MTMR9 MUC1 MYCL MYCT1 N4BP1 NAALAD2 NBEAL2 NCR2 NECTIN1 NET1 NFYB NIPA2 NOCT NOVA2 NPPB NUDCD3 NYX OGFOD2 OPCML OSBPL2
OSBPL7 PABPC3 PCBP2 PCDH11Y PDCD6 PDGFA PDX1 PGS1 PHC2 PHF2 PITPNM1 PKN2 PLA2G2F PLPP2 PNMA2 PPIAL4A PPP1R14B PPP2R2D PRDM16 PRM1 PRMT8 PRPF31 PSKH1 PTCD3 PTP4A1
PTPRB PYY R3HDM1 R3HDM2 RAB23 RAB35 RAE1 RALGDS RAPSN RFX1 RGR RIPK1 RNASE3 RNF126P1 RNF139 RORB RPL3L RSPH6A RTF1 RUBCN RUNX1 RUSF1 RXFP3 SAGE1 SAMD4B
SART3 SCN1A SH3PXD2A SIAH1 SIK3 SIRT4 SLC15A2 SLC16A8 SLC20A2 SLC26A1 SLC38A10 SLC4A8 SLC6A9 SLC8B1 SNAI1 SNAPC3 SOX13 SOX21 SPAG8 SPO11 SPP1 SPTBN1 SSH3 ST6GAL1 ST6GALNAC2
TADA3 TAF12 TCF12 TCTN1 TDG TEX13A THRAP3 TMEM164 TMEM184C TMEM87A TMEM94 TNNI2 TNNT2 TRADD TRBV10-2 TRIM46 TRIO TSPAN13 TUBA4B TUBGCP2 TXN TXNL1 UBAP2L UBE3A USH2A
VPS33A VPS35 VPS53 WASHC4 WDR45B WSCD1 WWP2 ZBTB43 ZBTB5 ZER1 ZFAND5 ZFP64 ZNF135 ZNF224 ZNF304 ZNF318 ZNF334 ZNF335 ZNF355P ZNF391 ZNF440 ZNF562 ZNF589 ZNF7 ZNF839

Down-regulated or lower (300):
ABCA4, ABCF3, ABRAXAS2, ACAP2, ACR, ACRV1, ADAMTS7, ADARB1, AGFG2, AHCYL1, AKIRIN2-AS1, AMPD2, ANKRD46, AP1B1, APOO, APPBP2, ARHGAP15, ARMCX2, ASF1B, ATF7, ATP5F1D, ATP6V1D, BACE2, BAD, BARX2,
BCL7B, BLVRA, BTN1A1, C1orf35, CACNB2, CAMKMT, CARD14, CARMIL1, CASR, CCDC9, CCHCR1, CCNB1, CD207, CD36, CD5L, CDC20, CDC25B, CDH20, CDK1, CDK4, CENPC, CENPM, CHAF1A, CHD2, CIRBP,
CLEC4E, CMPK1, COLEC10, CPA2, CPLANE1, CRYBB2P1, CRYGA, CRYGB, CSDE1, CSTF1, CT62, CTSA, CTSL, CUTC, CYLC1, DDI2, DECR2, DGCR6L, DHFR, DHODH, DIRAS3, DOK3, DUSP4, EEF1B2, EEF1G,
EIF1AX, ENOPH1, ERBB2, ERCC8, EXOC6B, EXOG, FA2H, FAAP100, FAM76A, FASLG, FBXO22, FGF22, FNTA, FRAS1, FSTL3, FURIN, GABPB1, GABRP, GAGE1, GCAT, GFPT2, GFRA3, GINS3, GJB1, GNAI3,
GNAT1, GNL1, GOLGB1, GP5, GPATCH4, GRIK2, GUCY2F, GYPE, H4C11, H4C4, HBBP1, HEATR6, HIF1AN, HMGA1, HNRNPUL2, HPN, HTR1F, HTR5A, IFNA10, INF2, INSL4, ITGB5, ITIH2, JAK3, KCNA3,
KCNIP2, KIDINS220, KIF2C, KLF1, KRT32, KRT37, LBR, LCOR, LHPP, LILRA1, LRP8, LSM12, MAN1A2, MAP2K6, MAPK11, MCM10, METTL18, MRPS16, MSH6, MTFR1, MTMR6, MYO19, MYO3A, MYOZ3, NAA11,
NEFM, NFATC4, NFIL3, NFKB2, NIPSNAP1, NKAPD1, NKX2-5, NRTN, NSFL1C, NUBPL, NUDT18, NUP85, NUP88, OBI1, OPA1, OR2H2, P2RX6, PAX3, PAX4, PBRM1, PCDHA10, PCNX4, PDE1C, PDE6B, PDE6D,
PF4V1, PGAP6, PGP, PGRMC1, PHF8, PHKB, PHLPP2, PIP4K2B, PLCG1, PLOD2, PMF1, PMS2P3, PNLIPRP1, PODXL2, PPAT, PPP2R1B, PPP4R2, PRDM9, PREB, PSG1, PSMA3, PSMC1, PSMC2, PTDSS2, PTPN3,
QTRT2, RABGGTB, RAD51AP1, RAD51D, RAD54L2, RAI1, RBM34, RCC1L, RHOT1, RIC3, RIOK2, RIPK2, RNF25, RNF31, RNF40, RNLS, ROBO4, RPL13A, RPL14, RPL21, RPL23, RPL23A, RPL27, RPL34, RPL7A,
RPLP0, RPN1, RPS13, RPS15, RPS18, RPS19, RPS3A, RPS6, RRH, RWDD2A, SAA3P, SCLY, SCRN1, SETDB1, SIGLEC6, SIRPB1, SKIC3, SLC22A14, SLC28A2, SLC2A6, SLC35F6, SLC5A4, SLC66A1, SMAD4, SMARCE1,
SMC1A, SMG6, SMIM8, SNTB2, SNX16, SP100, SP4, STMN1, SUZ12, TADA2A, TCEAL1, TCERG1, TELO2, TFAM, TGS1, TIMELESS, TIMM22, TIMM9, TIPARP, TMED5, TMEM242, TNFSF11, TNIP3, TOMM70, TRAF3,
TRMT1, TRMT61A, TRPC7, TRPV5, TSFM, TSR3, TSSC4, TTC33, TTI2, TUBA8, TUBB1, TXNRD1, UBA3, UBOX5, UBR4, VPS28, VWA8, WARS2, WDHD1, WDR55, WRNIP1, WWP1, ZNF282, ZNF507, ZWINT

Gene list: PIM3 knockdown 96h PC3
